Gene list: GSTZ1
Species: Homo sapiens
Database: Harmonizome dataset LINCS L1000 CMAP CRISPR Knockout Consensus Signatures
Description: glutathione S-transferase zeta 1. This gene is a member of the glutathione S-transferase (GSTs) super-family which encodes multifunctional enzymes important in the detoxification of electrophilic molecules, including carcinogens, mutagens, and several therapeutic drugs, by conjugation with glutathione. This enzyme also plays a significant role in the catabolism of phenylalanine and tyrosine. Thus defects in this enzyme may lead to severe metabolic disorders including alkaptonuria, phenylketonuria and tyrosinaemia. Several transcript variants of this gene encode multiple protein isoforms. [provided by RefSeq, Jul 2008] (NCBI Entrez Gene Database, 2954)
Link: https://ncbi.nlm.nih.gov/gene/2954
Set type: gene perturbation
Association: gene-gene associations by differential expression of gene A following perturbation of gene B
Measurement: gene expression by L1000 assay

Increased expression (250):
RPS4Y1, EIF1AY, KDM5D, S100A8, LYZ, DDX3Y, EIF5A, NMU, GPX3, RPA3, SDC1, GAPDH, CD40, IL7R, VCAM1, STK39, JCHAIN, CCL20, PTTG1, GSAP, GZMK, FGL2, MAD2L1, IFITM3, CCNB2,
CSTA, LGR5, SLC6A8, TOX, ADAMDEC1, TMSB15A, KIF20A, KRT19, GZMB, BCL11A, DLGAP5, DCT, KLRB1, LPAR6, ITGA8, PRMT1, FABP7, CCNB1, ACP5, C7, HBB, PLN, FCER1A, IKBKE, UBE2M,
NELL2, P3H2, CXCL9, PRKAR2B, GPX2, USP9Y, LBR, GINS1, CCR5, FRZB, ITGAE, PLBD1, TYRP1, ADI1, TENT5C, INSIG1, ST6GALNAC2, C1QA, CCNA2, LCK, UBE2S, DCK, TRIM14, SELENBP1, PTPRO,
COX7B, LTF, MOXD1, NQO1, CLEC7A, PPA2, METRN, FGFR3, CYCS, NES, RTN1, GGH, FTH1, SQLE, PRIM1, AURKB, XCL1, BIRC5, PRF1, F3, CCR2, FXYD6, HMMR, PIMREG, IL13RA2,
ALDH3A1, CRISP3, TMT1A, VBP1, MLF1, IDO1, CCL5, SRD5A1, TMPO, PPP1CB, PPP3CB, BCL2A1, GZMH, DHRS3, LEPR, CHI3L1, CFH, ATRAID, NETO2, TMEM158, PLPBP, CASP2, APOBEC3G, CD2, MB,
PRC1, TTTY15, RACGAP1, GNLY, MDFIC, GZMA, KLRD1, CD38, LITAF, P2RY14, NRN1, OIP5, AMD1, MYBL1, RASGRP1, CD8A, HNRNPL, C1R, IL18RAP, SPARC, TMEM35A, TCF21, TNFRSF17, OLFM4, MRPS12,
KIF4A, ALOX12, ZNF264, SUB1, RRM2, SLAMF8, HMGCR, ANXA4, SLCO4A1, CES1, DSE, SLAMF7, ATP10B, TBX2, GNAO1, CTNND1, FAM171A1, SDF4, PCOLCE2, GLUL, GNG4, LMNB1, ANXA6, PCNA, GNPTAB,
DACT1, SOD2, CA9, ABCC1, TRMT2B, GET1, SOX11, SPOCK2, RARRES2, SLC30A9, PPP1R3C, TFDP2, CSRP2, RNASEH2A, RLIG1, ATF1, CEACAM8, PITX1, HMGN4, POU2AF1, PYCARD, UGP2, SSX2IP, NPTX2, MREG,
TSPAN7, ABHD10, SPCS3, FABP6, DENND2D, NPM3, SKIC8, TMEM14A, DPYD, DNTT, CLC, FHL1, PDIA3, MKKS, ASAP2, LANCL1, FOXF1, RANBP1, ADAM19, NMT2, TFAP2A, ZNF586, GALNT12, PRUNE1, TPI1,
CD200, PRDX2, BSG, ELP5, RAI14, ADH1B, LCP1, AMMECR1, ENO2, ATP6V1B2, EXT1, GCHFR, HMGB2, SOCS5, MBOAT2, KLHDC3, CRNKL1, PGK1, NEBL, MFF, TAGLN2, SERPINE2, COPS7A, FXYD3, HSD11B2

Decreased expression (249):
XIC, GSTZ1, HSPA1A, KRT17, IFIT1, IFI27, HOXC6, AGR2, CTH, GOLM1, DDX21, GAB2, TFPI2, COL15A1, NT5E, ASS1, OXA1L, CDKN1A, HSPB8, PLAAT3, SMC1A, TACSTD2, OSR2, TAOK3, KRT7,
KRT14, ADAM10, EFHD1, ARHGAP29, PNMA1, TENT5A, FXR1, FHL2, CCNG2, PPARG, INSR, IFIT3, PDGFA, HSPA6, OXTR, ETNPPL, H2AC6, POLG2, KLHL24, EGR3, EGR1, PCDH9, WIPI1, SWAP70, ANXA5,
GRB14, MAFB, SNHG32, TBX3, DNAJB2, JAK1, RRAGC, GADD45B, SRPX, IRS2, SASH1, IGF1, MAP4K4, DYNC1H1, PABPC4, CANT1, ZMAT3, RABGGTB, ATP6V1C1, ZYX, SYNE3, PXDC1, HMOX1, PPL, INHBB,
MIR22HG, DNAJC12, SLC2A3, MICALL1, SPRR2B, SOX4, RASSF2, OAS3, MMP1, ISG15, PMAIP1, TNFRSF10B, AFF1, CNOT4, DSP, MICAL1, IER5, CRIP1, SERPINH1, H2BC5, IFI44L, RAMP1, KDM6A, NID1, MX1,
NUDT9, MATN2, TRPM4, INPP4B, TPBG, FLRT2, SEC62, PELI1, MAFG, AGTR1, TGFBR2, NOLC1, ABHD4, IFI44, ELL2, CXCL2, EIF6, CD55, ATP5MJ, APOD, TM4SF1, RND3, LRRFIP1, SPAG9, EIF5B,
HBP1, LAMC2, NFIB, TPP1, STEAP1, ARMCX3, BAG3, LONP2, PAQR6, RPS26, CLEC2B, IMPDH2, KLC1, SIRT3, PLPP1, PRRG1, ZC3HAV1, MYBPC1, F2RL1, OLFML2B, ZBTB35, ENPP1, FAM222B, H1-0, ARID4B,
CACNA1D, SERPINB4, FASTKD5, FAM50A, KRT16, CD37, RCOR1, CEBPB, SETD5, SLC1A4, GSDME, TAF1D, CYP1A1, APOLD1, MAP7D1, IGF1R, RDH11, CASP7, PRNP, CLDN1, VTN, SLC30A1, MICB, ZBTB43, ABCG1,
RBM34, CASK, SGPP1, RPL36AL, LRP4, CHGB, ATXN3, GADD45A, CYP26B1, TCTA, KLK6, BTG2, PNN, MARK3, ARHGDIB, MAGED2, RAB9A, SNAPC1, RET, LIPG, ZNF281, CRAT, RELB, AHNAK2, PINK1,
THBD, LAMB3, EVA1B, SYT1, NEFM, CHST11, PEG3, DDX42, HELZ, MAN2A1, NFKBIA, CD14, NEFH, TSPAN12, ADAMTS1, PPP3CA, RND1, JMJD1C, MTMR3, TECPR2, RDX, CAMLG, PKD1P1, MEF2C, PLIN2,
RSRP1, EIF2B2, NAT9, CCN2, MID1IP1, TNFSF10, TFF1, TRIM22, ABAT, UBE2B, CLSTN2, ATF4, MRPL18, PLIN3, NEAT1, NPIPA1, PLSCR4, PPFIA1, PBX3, SPR, RNF103, ARID4A, ABHD6, NBPF10
